Gene set: Anisindione-75 mg/kg in CMC-Rat-Liver-1d
Species: Rattus norvegicus
Database: Enrichr library DrugMatrix
Set type: genes differentially expressed in rat or human cells and tissues after a compound
Resource: https://ntp.niehs.nih.gov/drugmatrix/

Up-regulated or higher (332):
Sod1 Myh9 Reep6 Dnajc3 Sult2a1 Psmc1 Ciita Prxl2b Rpl39 Psmd4 Mavs Tubb4b Clta Nlrp6 Mif Spop Stac3 Xylb Cyp2e1 Prelid1 Fam120a Lrp1 Eef1g Psmc4 Ppp3ca
Tpt1 Fyttd1 Ppdpf Dgat2 Chchd3 Cyp1a2 Tgm2 Ei24 Erp29 Son Fads1 Mgat4b Rab17 Ndufb7 Atp5mf Barhl1 Lamtor4 Apoe Wsb2 Copz1 Mxd4 Foxa2 Sult1a1 Cisd3 Gc
Atp5mc1 Snx3 Cops4 Tmem134 Ndufa3 Hmgn1 Rnaset2 Eef2 Rnf130 Vkorc1 Pah Pecr Adtrp C3 Cyp4f6 Pgk1 Atp5f1c Psma5 Azgp1 Hcfc1r1 Pck1 Rps20 Fmo1 Ptpn11 Tln2
Sumo3 Fabp1 Hrg Cxcl12 Tmed9 Dnase1l3 Furin Haao Fahd2a Pmvk HSD3B Prodh1 Asgr1 Acaa2 Lipc Septin9 Cyp3a18 Cideb Serping1 Carhsp1 Col18a1 Acss2 Mfn2 Adhfe1 Park7
Serpina3c Nudt16 Vtn Eci3 Hp Cxxc5 C1qbp Ybx3 Desi2 Rps11 C1qb Irf7 Rpl10 Ivd Btbd2 Akt1 Pex5 Map2k5 Laptm4b Chpt1 Rps6 Wfdc2 Psma4 Pcbp1 Gsta2
Ewsr1 Mvk RGD1565157 Nqo1 Atp5f1a Cyb5a Fmo5 Alb Enpp3 Tmem150a Acp2 Spp2 Itih3 Popdc2 Cfl1 Dcxr Akt2 Adh1c Eif3h Os9 Slc22a18 Rpl6 Snw1 Mdh2 Ctsh
Pgam1 Avpr1a Stmn1 Tacr1 As3mt Gnb1 Nlgn2 Kmt2b Ppp1r3c Ube2l6 Eif2s3 Kdelr1 Psmb7 Arap1 Rida Mrpl42 Ip6k1 Adsl Osgin1 Slc25a3 Stard10 Nop10 Abcc6 Hsd17b6 C13h1orf115
Cpn1 Ctnnbl1 Ctdsp1 Rps19 Psmc2 Sparc Sdf4 RGD1309362 Ndufb10 Cops6 Lrpprc Dpp4 Tars1 Mrps12 Ran Atp6ap2 Prdx1 Perp Gsap Gspt1 Bckdhb Srd5a1 Rpl23 Ndufv2 C2
Taldo1 Vrk3 Apoa5 Akap17a Nipsnap1 LOC120102456 Gabarap Nme2 Snrnp25 Ssna1 Dynll2 Cp Klkb1 Micos10 Slc39a4 Mpnd Oas1k Fbxw5 Fth1 Rps3a Gpat4 C4bpb Cops2 Gnmt Mrpl27
Isyna1 Tpcn1 Pabir1 Dynlt3 Abcb11 Selenbp1 Dusp2 Ndufaf8 Glrx3 Tcp1 Urah C1h19orf12 Tmem183a Chdh Fetub Upb1 Timm13 Atp5mc3 Irak1 H2az2 Bag1 Hypk Pon2 Rps15 Ttc19
Pgap6 Pts Rpl29 Slc22a1 Aadat Hspa5 Pacc1 Wdr83os Slpi Kank1 Fam162a Rps8 Ldha Ang Xpc Stard7 Luc7l2 Cela1 Helz2 Tle5 Rpl10a Papss2 Idi1 Esd Lypla2
Akr1a1 Uqcrh Kcna2 F10 Amfr Eif4a1 Sdhb Cavin3 Galnt2 Sts Acy1 Cbs Tcea3 Chmp5 Fdft1 Isca2 Dlc1 Glod5 Vdac3 Tmem97 Mrps35 Sorbs1 Ybx1 Calm3 RGD1564906
Rbp1 Wbp1l Etfb Cuta Apoc1 Pigr Tspan31 Akr7a3 Ak2 Epha8 Cd74 Cr1l Mpst Creg1 Mpp1 Rpl32 Aox1 Tst Psmd5 Psmd2 Npc2 Trappc1 Bag3 Pxmp2 Alad
Psme2 Orm1 Ube2g2 Sdc2 Hnrnpm Fbh1 Ca5a

Down-regulated or lower (268):
Sec22b, Ldhal1, Glul, Ubqln1, Sc5d, Inhbe, Rnf139, Dstn, Etf1, Slc38a3, Selenop, Tbce, Slc37a4, Slc10a1, Nedd8, Fmo3, Otc, Sec23b, C9, Acsl1, Vps25, Cnppd1, Hspa8, Grhpr, Lcat,
Cdh17, Mat2b, Acox1, Atp6v1c1, Mtx2, Herpud1, Mpc1, Baat, Mal2, Erlin1, Pdia4, Fbxo9, Apoa1, Ephx2, Dpys, Tspan12, Pitpnb, Zfand6, Cth, Ugp2, Trir, Nptxr, Nop9, Clk4, Abhd14b,
Scp2, Tmed2, Yipf5, St3gal6, Gbe1, Ugt2b15, Cpt1a, Cyp51, Akr1c14, Adora3, P4hb, Sephs2, Pgrmc1, Eif2s2, Gjb1, Sar1b, Hacl1, Hnrnpk, Alas2, Cops9, Adi1, Tmed7, G3bp2, Apcs, Vmp1,
Ttc1, Cpb2, Hao2, Dram2, Serpina3n, Sert1, Lage3, Crot, Havcr1, Ube2b, Aadac, Slc2a2, Prodh2, Fndc3a, Vps29, Akr1d1, Cdo1, Npm1, Ivns1abp, Prkd3, Pgcka1, Mtch2, Dnaja2, Acadm, Gck,
Ndufs7, Naxe, Mrpl9, Yrdc, Hprt1, Icam1, C1h11orf58, Zfp354a, Phb2, Prdx4, Lyplal1, Chtopl1, Atp5mc2, Mogs, G6pc1, Cbr4, Eif5, Slc16a1, C4bpa, Ndufb8, Psma6, Comt, Mrpl32, Ca3, Ccl6,
Hsd3b7, Slc27a2, Tmem126a, Pon1, Hsd17b2, Hacd2, Cyp2c11, Glyatl2, Acsl4, Ehhadh, Timm23, Hspb8, Enpp2, Gstm1, Gsta3, Pdk1, Rnase4, Grpel1, Khk, Nr1h3, Itih4, Cstb, Slc38a2, Depp1, Anapc5, Serpina10,
Acox2, Akap4, Babam2, Txn1, Pnrc1, Gk, Ugdh, C5l1, Hadh, Yipf1, RT1-Da, Smpd1, Rpsa, Cisd1, Abcc2, Cpeb4, Cyp3a23-3a1, Tm9sf2, Bzw1, Mrpl15, Mtarc1, Ctsc, Cyp2c22, Acadvl, Naa60,
Gnpnat1, Tmem256, Egfr, Psme1, C18h18orf32, Nrep, Serpind1, Hpn, Lamp2, Tfrc, Pnp, Clpx, Canx, Tram1, LOC120101643, Ppp2r1b, Txndc12, Ubl3, Rarres2, Srsf11, Prr14l, Bet1, G0s2, Naxd, Crem,
Cdc50a, Tsku, Nr0b2, Sec63, Rnls, Msrb1, Cebpa, Cul3, Myo1b, Dio1, Dnajc15, Mrps5, Cyp7a1, Emc3, Zfp36l1, Mgmt, Usp3, Atp5pb, Pfdn5, Dpyd, Plg, Cyp2a2, Serp1, Selenof, Cdc42,
Ephx1, Tmem14c, Serpina3m, Tat, Uso1, Btf3, Mgst1, Eif2s1, Uqcrc2, Srsf5, Uba2, Slco1a1, Mrps7, Cyp2c6, Nupr1, Gdi2, Rbis, Pccb, Bri3, Cpq, Dhtkd1, Apoa2, Tmbim6, Cept1, Sccpdh,
Exosc5, Nit2, Amacr, Sub1, Clec4f, Nnt, Marchf6, Nit1, Ces1c, Nap1l4, Fabp7, Tbca, Sult1e1, Mrps23, Kynu, Pfdn1, Cd1d1
